Gene set: BRD-K16189898_CHIR-99021_PC3_24_h_10_um
Species: Homo sapiens
Database: Harmonizome dataset LINCS L1000 CMAP Signatures of Differentially Expressed Genes for Small Molecules
Set type: small molecule perturbation
Association: gene-small molecule associations by differential expression of gene following small molecule perturbation
Measurement: gene expression by L1000 assay

Increased expression (43):
1060P11.3, ALB, ANKRD10, ANXA4, ARG2, ARL4C, BMP4, BSG, BST2, CAST, CXADR, CXCL14, DAPK1, ECHDC2, EMP3, EPHX1, EREG, F13A1, FAT1, FXYD2, GPR183, GRB10, IGKV1-5, JAG1, JCHAIN,
KCNJ16, LUC7L3, MXRA5, PFKL, PHGDH, PTGS2, S100A2, SDC2, SGCB, SOX4, SPINK1, SPTAN1, SSBP2, SSR4, TCEAL9, TRBC1, UBE2G2, ZFP36L1

Decreased expression (68):
ALCAM, ALOX15B, ANXA3, APOD, BCL6, BOP1, CCN2, CCNA1, CD200, CD55, CEACAM5, CLDN3, CTSZ, CXCL8, CYP4B1, DCN, DHRS9, DUSP4, EMP2, FAM107A, FBLN5, FOXG1, GNG12, GPD1L, GYG1,
HEY1, IFRD2, IGFBP3, IL1B, INHBA, IRS2, ISG20, KLK5, KRT14, KRT15, LIPA, MAFF, ME1, MFAP5, MGLL, MLPH, MSMB, MUC2, OXTR, PAPSS2, PIP, RARRES1, RGS2, SCGB1A1, SCUBE2,
SESN1, SGK1, SPARCL1, SPDEF, SPON1, SRI, SYNM, TCN1, TFF1, TGM4, TIMP3, TMEM47, TPM1, TTC39A, TXNIP, TXNRD1, UGT2B28, WNT5A
